Set: Proliferating Quiescent Dermal Fibroblasts GSE117444 1
Species: Homo sapiens
Database: Enrichr library RNAseq Automatic GEO Signatures Human
Study: GSE117444
Set type: genes differentially expressed between conditions of a GEO RNA-seq study

Up-regulated or higher (250):
ABCA1, ABCA6, ABCA9, AC008074.1, ACE, ACKR4, ACOX2, ADAM33, ADAMTS9, ADD3, ADGRD1, ANGPTL2, ANK2, ANKRD29, ANKRD33B, AP000295.9, APOD, APOL1, APOL3, APOL6, ARHGAP26, ARHGAP28, ARHGEF3, ARHGEF6, ARL4C,
ARMC9, ARRDC3, ASAP3, ASS1, BBC3, BBS1, BTN3A3, C10orf105, C14orf132, C1QTNF6, C1RL, C1S, C3, CALCOCO1, CBLB, CCDC146, CCDC170, CCDC69, CCN5, CCNG2, CD34, CD7, CDC14B, CDON, CFB,
CFH, CHDH, CILP, CLSTN3, CMBL, COL14A1, CPQ, CPZ, CREBRF, CROCC2, CTSO, CYBRD1, CYP39A1, CYP7B1, DAAM2, DBP, DCLK1, DHX58, DTX3L, DTX4, EBF1, ECHDC2, EFNB3, ENPP5, FAM20A,
FAM43A, FAP, FAXDC2, FBXO32, FGD4, FMO1, FMO4, FST, GALNT16, GAS7, GASK1B, GBP2, GDF7, GTF2IRD2B, H6PD, HSD17B2, ICAM1, IFIH1, IFITM1, IGFBP6, IL16, IL17RD, ITGB8, ITPKB, JAG1,
JMY, KCNB2, KIZ, KLF9, KLHL24, KREMEN1, LAMA3, LAMA4, LAMA5, LCNL1, LDB2, LGALS3, LGALS3BP, LRIG1, LRIG3, LRP1, LRRC32, LRRC37A16P, LRRK2, LRRN4CL, LTBP3, LTBP4, LUM, LURAP1L, MAF,
MAN1A1, MAN1C1, MAPT, MEGF8, MINDY1, MITF, MKNK2, MME, MSX2, MTHFR, MTMR9LP, MTUS1, MX2, MXD4, MYO1D, NAALADL2, NATD1, NFATC4, NIPAL2, NR1H3, NYNRIN, OLFML2A, OPLAH, ORAI3, OSR2,
PARD3B, PARP14, PARP9, PBXIP1, PCMTD1, PDCD4, PELI2, PIK3IP1, PLA2G4C, PLA2G6, PLA2R1, PLAAT4, PLAC9, PLD1, PLEKHA6, PLPPR4, PNMA8B, PNRC1, PPARG, PPL, PRKG1, PRKN, PROS1, PSMB9, PTGFR,
PTPN13, RASL11A, RASL12, RASSF2, RASSF4, RBM43, RCAN2, REV3L, RFTN2, RGCC, RIPOR2, RIPOR3, ROBO2, ROR2, RSPO2, RXFP1, SATB1, SDK1, SECTM1, SELENBP1, SELENOP, SEMA3B, SEMA5A, SERPINF1, SERPING1,
SESN3, SGK2, SH3BP5, SHC3, SLC25A27, SLC7A7, SLC9A9, SMIM14, SNED1, SNX33, STAT2, STAT5A, STON1, STUM, SVEP1, TCN2, TCP11L2, TGFBR3, THBS2, THRB, TLCD2, TMEM198B, TMEM26, TNXB, TP53I11,
TP53INP1, TRANK1, TRIL, TRO, TSHZ2, TSPAN9, TXLNB, TXNIP, UBA7, UBE2L6, VASH1, VPS13B, VSIR, VSTM4, VWA5A, WDR19, XAF1, XPNPEP2, YPEL2, ZBTB44, ZCCHC24, ZNF423, ZNF436, ZNF521, ZNF608

Down-regulated or lower (250):
ABHD11, AGPAT5, ALYREF, APCDD1L, ARSI, ARSJ, ASF1B, ATAD2, ATAD3A, ATAD3B, ATOH8, AUNIP, AURKA, AURKB, BCAR3, BLM, BOP1, BYSL, C1QBP, C3orf52, CACYBP, CCDC86, CCN1, CCNA2, CCND3,
CCNF, CCT5, CCT6A, CD274, CDC20, CDC25A, CDC45, CDC6, CDCA4, CDCA5, CDCA7, CDCA8, CDK2, CDT1, CENPO, CENPT, CENPU, CHAF1A, CHAF1B, CHTF18, CIP2A, CKS1B, CMC2, COX17, CSTF2,
CTC-360G5.8, CTPS1, DCLRE1B, DDIAS, DDX11, DDX21, DDX39A, DKC1, DLX2, DNA2, DNAJC9, DONSON, DRAP1, DSCAM, DTL, DUSP1, DUSP2, E2F1, EBNA1BP2, EME1, ENC1, EPHA2, ERCC6L, EXO1, EXOSC2,
EXOSC9, EZH2, EZR, F3, FABP5, FANCG, FARSA, FARSB, FEN1, FIGNL1, FJX1, FKBP4, GATA2, GINS1, GINS2, GINS3, GMNN, GRPEL1, GRWD1, GSTCD, GTPBP4, HAS2, HASPIN, HAUS8, HBEGF,
HJURP, HNRNPAB, ID1, ID3, IDH3A, IFRD2, IL11, ILF2, JPT1, KIF18B, KIF22, KIF23, KISS1, KLF10, KNSTRN, LIG1, LIN9, LRRC59, LZTS1, MANF, MAP2K3, MCM10, MCM2, MCM3, MCM4,
MCM5, MCM7, MCM8, MELK, MET, METTL1, MICAL2, MIS18A, MRTO4, MTFR2, MYBL1, MYBL2, MYO19, NCAPD3, NCAPG2, NCAPH, NCEH1, NEK2, NME1, NOC2L, NOG, NOL6, NOP2, NOP56, NR2C2AP,
NSUN2, NUP155, NUP35, NUP58, NUP93, ORC1, ORC6, OXTR, PA2G4, PACSIN2, PAICS, PAQR4, PARP2, PCNA, PDCL3, PDSS1, PFAS, PFKP, PGAM5, PIGW, PKMYT1, PLAUR, PLEK2, PLK1, PNP,
POLA2, POLD1, POLR1G, POLR3K, PPIL1, PPP1R14B, PRELID1, PRPF4, PRPS1, PRR5L, PSMC3IP, PSMD2, RAD18, RAD51, RAD54L, RANBP1, RANGAP1, RBL1, RBM14, RELT, RFC2, RFC4, RFC5, RFLNB, RFWD3,
RNASEH2A, RP3-461F17.3, RRM2, RRS1, SACK1G, SAMD11, SEMA7A, SERPINE1, SH3BP5L, SH3RF1, SHCBP1, SKA1, SKA3, SLC19A1, SLC35F2, SMS, SPC25, SPDL1, SPHK1, SRM, SSTR1, STIL, STIP1, SUV39H1, TACC3,
TCF19, TIMELESS, TIMM10, TIPIN, TNFRSF12A, TOMM40, TRIM55, TRIP13, TTC4, TTF2, TUBA1C, TUBB2A, TUBB4B, TUBB6, TUBG1, UBE2C, UBE2S, WDR62, WDR76, WRAP53, WSB2, WWC1, YWHAH, ZNF367, ZWINT
